Omeprazole-30 mg/kg in Corn Oil-Rat-Liver-3d
Rattus norvegicus, Enrichr library DrugMatrix

Set type: genes differentially expressed in rat or human cells and tissues after a compound
Resource: https://ntp.niehs.nih.gov/drugmatrix/

Up-regulated or higher (323):
Sephs2, Tmem205, Anp32a, Trappc5, Hcfc1r1, Smim14, Eif4a1, Utp3, Cpt1a, Timm17a, Sc5d, Timm23, Rnf5, Pxmp2, Dnajb9, Itpa, Cdc42, Retreg1, Sdf4, Nit2, Xylb, Dram2, Minpp1, Fkbp11, Egfr,
Cope, Apoa5, Mgat2, Ube2g2, Wdr12, Tns1, Tarbp2, Dio1, A2m, Mtarc1, SULT1C1, Slc37a4, Klf9, Wbp1l, Vdac3, Psmb7, Bsg, Psma6, Proc, Ube2b, Timm13, Nipsnap3a, C4bpb, Rps8, Timm10,
Ppa1, Tmed10, Cpq, Mrps31, Spp2, Ndufb8, Mrpl41, Araf, Gls2, Lamtor2, Agt, Apcs, Gnmt, Hsbp1, Tmbim6, Cops9, Pabir1, Ubl4a, Pbld1, Park7, Akr1a1, Cd3d, Atp5mc2, Golga7, Cmpk1,
Cd302, Fmo3, Mrpl53, Etf1, Wfdc2, Rnase4, Pigu, Marchf6, Usf2, Tmem14c, Eif2s2, Hsd17b2, Mrpl42, Tmem126a, Sar1b, Emc2, Nupr1, RGD1563521, Pfkfb1, Fmo1, Pemt, Plau, Slc6a13, Hacl1, Mbl1,
Jade1, Dmgdh, Rnls, Ncln, Selenbp1, Nsun2, Dsp, Cxcl1, Ppp2r1b, Cpne3, Grpel1, Nob1, Rrbp1, Hmgn1, Prelid1, Rad23b, Nr1i2, Atp5mf, Slc38a4, Gjb1, Col18a1, Zfand6, Serpina10, Selenof, Abhd2,
Fkbp5, Acsl4, Retsat, Rpl23, Cdo1, Rpl18, Nme3, Ugdh, Gchfr, Itih3, Crym, Spcs3, Fndc3b, Shmt2, Aspg, Sod1, Mrps16, Phb2, Tmem256, Ndufs7, Galnt2, Cox5a, Eif2s1, Pnpla2, Plg,
Rdh16, Zfp598, Ndufa5, Ivns1abp, Nedd4l, Tst, Zfp354a, Dctpp1, RGD1564906, Dazap1, Nudt21, Cks1b, Pxmp4, Pkp2, RGD1561181, Rps3a, Mrfap1, Wbp2, Gstm1, Uso1, C1qbp, Selenop, Mtr, Atp5po, Stap2,
Higd2a, Ephx1, Atp5f1a, Sec11c, Cldn3, Snx3, Hmg20b, Ndufb11, Mat1a, Il6r, Ndufb10, Apoa2, Gsta2, Dhtkd1, Aox1, Nudt4, Tat, CES5, Cavin3, Myadm, Hadh, C5h1orf210, Rps15, Rnf130, Psmc1,
Baat, Rcl1, Rnd2, Col4a1, Mrpl43, Mrps9, Mpc1, Popdc2, Vkorc1, Aldh6a1, Scp2, Adtrp, Rps11, Npm1, Lamp1, Canx, Rps20, Stmp1, Pon1, Mtss1, Gspt1, Mfsd2a, Cstb, Lrp6, Ppcs,
F5, Rsl1d1, Pigr, Gamt, Timm8a1, Farsb, Fetub, Rida, LOC679725, Emc3, Manf, Plbd2, Fbxo9, Hrg, Stard10, Glyatl2, Immt, Rps10, HSD3B, Rps19, Bri3, Myh9, Acta2, Gabarap, Txn1,
Macrod1, Serpina3n, Ssr2, P4hb, Copz1, Bzw1, Itih4, Sec22b, Tpt1, Rpl10, Mrps18b, Ccs, Trim28, Pklr, Uqcrh, Ciapin1, Serpina3c, Sert1, Mtch2, Taldo1, Psmd2, Rbbp7, Jagn1, Urah, Sds,
Btf3, Gda, Wdr83os, Eif3a, Use1, Ppif, Serpind1, Creg1, Psmb10, Imp3, Kdelr1, Snx5, Mgst1, Nipsnap1, Guk1, Ethe1, Polg2, Pdk1, Pck1, Cideb, Cfap20, Slc2a2, Herpud1, Cyp7a1, Ctsl,
Rarres2, Pmpca, Nrbp2, Puf60, Cisd1, Gc, Echs1, Vps29, Ca3, C5h1orf50, Fmo5, Tars1, Fth1, Pold4, Stat3, Fgb, Rpl29, Msrb1, Prdx1, Abhd14b, Mpst, Sdf2l1, Apoe

Down-regulated or lower (277):
Fbxw5, Tgm2, Vtn, Nr1h3, Cycs, Pah, Nr1h4, Tmem150a, Eef2, Hacd2, Cyp3a23-3a1, Prph, Rpl10a, Cd14, Ugt2b15, G6pc1, Serp1, UGT1A6, C9, Acadl, Hspa8, Fdft1, Pgrmc1, Cyp2c22, Atp5mc3,
Cyp1a2, Serpini2, Pkig, Copa, Acox1, Hspb3, Helz2, Jun, Gck, Gsta3, Upb1, Akr1c14, Comt, Mgat1, Serpina3m, Capn15, Pitpnb, Eif5, Hadhb, Pnrc1, Snrnp25, Btg2, Psmb4, Tfrc, Rb1,
Hp, Cox7b, Mrpl15, Pgap6, Nlgn2, RGD1565157, Srd5a1, Uqcrc2, Dab2ip, Scn4a, Erlin1, Tpsb2, Nfe2l2, Mgat3, Gadd45a, Ldha, Spon2, Tmpo, Kcna2, Sigmar1, Osgin1, Prodh2, Acy1, Ppp1r3c, Sumo3,
Psma5, Cyp4f6, Ces1c, LOC120101643, Sypl1, Akr7a3, Cpb2, Bckdhb, Tsc22d1, Ugp2, Plekhb1, Rai14, Tcp1, Rcbtb2, Bkgd, Rpl35a, Cbs, Hnrnpm, Ier2, Hsd17b6, Ube2l6, Apoa1, Acly, Ephx2, Tmt1a,
Clu, Trnt1, Dusp2, H1f0, Ei24, Acads, Ctsc, Pdia4, Adora3, Adh1c, Atf3, Azgp1, Mgat4b, Gbe1, Slc10a1, Alb, Arap1, Psmc2, Cdh1, Adipor2, Dnajc15, Sult1a1, Cxcl12, Dnaaf9, Cyp2f4,
Cyb5a, Plk2, Acaa1b, Serf2, Usp18, Mgmt, Uox, Lipc, Mal2, Anpep, Ndel1, Oas1k, Cp, Echdc1, Rps17, Rpl6, Mrps5, Tsku, Vps51, Gucy1b2, Abtb2, Perp, Phlda3, Enpep, Emc10,
Hspe1, Gclc, Tubb4b, Alas2, Tmed7, Smad5, Rbm8a, Snrnp27, Adamts1, Decr1, C13h1orf115, Nptxr, Pgk1, Napa, Nsdhl, Abcc6, Slc22a7, Mxd4, Swi5, Akr1d1, Tnf, Hmga2, Prdx4, Pmvk, Calm3,
C3, Ttn, Fos, Mvk, Pdia3, Glod5, Rab38, Tbca, Adss2, Pts, Tmem176a, G0s2, Hmgcs1, Rmnd5a, Arhgef19, Csrp1, Acsl1, Fabp1, Pcca, Cpn1, Carhsp1, Insig2, Apoc1, Fabp7, Agl,
Hspa5, Haao, Cyp51, Peli1, Cops4, Ip6k1, Ahcy, Tbce, Samm50, Rps6, Ibsp, Tmem97, Inhbe, LOC100125365, Vdac2, Faap24, C18h18orf32, Ubqln1, Atp5f1c, Ghdc, Dapk1, Hsd17b10, Nrep, Stac3, Scarb1,
Fads1, Rpsa, Psmb3, Dnpep, Esd, C1qa, Slc22a18, Slc39a8, Maob, Msmo1, Cisd3, Lcat, Adra2b, Hnrnpk, Sult2a1, Abcb6, S100a16, Rrp7a, Gclm, Alad, Amacr, Atp5mc1, Fasn, Abcc2, Psme2,
Sult1e1, Mrpl28, Sptbn1, Ccl6, Cyp2e1, Zfp36l1, Tm9sf2, Cyp3a18, Grhpr, Acadm, Avpr1a, Katnbl1, Fahd2a, Dnase1l3, Gstt3, Stbd1, Slc19a2, Asic3, Sparc, Dpyd, Amfr, Mvd, LOC302085, Aldh3a2, Cyp2c6,
Slpi, C1qb
